Organism: Homo sapiens
Source: Enrichr library LINCS L1000 Chem Pert
Set type: genes differentially expressed after treatment with a drug or compound
Resource: https://clue.io/

Up-regulated or higher (15):
- ANK2 (ankyrin 2)
- AP3D1 (adaptor related protein complex 3 subunit delta 1)
- APMAP (adipocyte plasma membrane associated protein)
- APOBEC3G (apolipoprotein B mRNA editing enzyme catalytic subunit 3G)
- ARTN (artemin)
- C6orf62 (chromosome 6 open reading frame 62)
- CIB2 (calcium and integrin binding family member 2)
- ERC2-IT1 (ERC2 intronic transcript 1)
- FZD1 (frizzled class receptor 1)
- GABBR2 (gamma-aminobutyric acid type B receptor subunit 2)
- HLA-DRA (major histocompatibility complex, class II, DR alpha)
- RSU1 (Ras suppressor protein 1)
- TG (thyroglobulin)
- TMEM230 (transmembrane protein 230)
- WDR26 (WD repeat domain 26)

Down-regulated or lower (27):
CLEC4M, HOXA10, CCDC85B, CLU, DNAI2, ANKRA2, HNRNPH2, BLTP1, ELP4, MIA2, GJD2, CCHCR1, AHNAK, APEH, ARPC2, CLASP2, TBC1D9B, DAXX, ENSA, TSPAN4, IL21R, HEMK1, AOAH, CAPZA2, FRS2,
ATN1, TARBP1

Set: CPC004 PC3 6H-estradiol cypionate-10.0
